Organism: Homo sapiens
Source: Enrichr library LINCS L1000 Chem Pert
Set type: genes differentially expressed after treatment with a drug or compound
Resource: https://clue.io/

Up-regulated or higher (133):
- ACKR3 (atypical chemokine receptor 3)
- AKR1C3 (aldo-keto reductase family 1 member C3)
- ALDH2 (aldehyde dehydrogenase 2 family member)
- AMFR (autocrine motility factor receptor)
- ANKRD46 (ankyrin repeat domain 46)
- AOC1 (amine oxidase copper containing 1)
- APCS (amyloid P component, serum)
- APOD (apolipoprotein D)
- ASPN (asporin)
- ATP5MG (ATP synthase membrane subunit g)
- ATXN1 (ataxin 1)
- BCL11A (BCL11 transcription factor A)
- BLNK (B cell linker)
- CADM1 (cell adhesion molecule 1)
- CALB1 (calbindin 1)
- CCL20 (C-C motif chemokine ligand 20)
- CD24 (CD24 molecule)
- CD4 (CD4 molecule)
- CD44 (CD44 molecule (IN blood group))
- CD84 (CD84 molecule)
- CD9 (CD9 molecule)
- CDH1 (cadherin 1)
- CFD (complement factor D)
- CILP (cartilage intermediate layer protein)
- CLU (clusterin)
- COL5A2 (collagen type V alpha 2 chain)
- CPE (carboxypeptidase E)
- CRABP1 (cellular retinoic acid binding protein 1)
- CRP (C-reactive protein)
- CSTA (cystatin A)
- CYB561 (cytochrome b561)
- CYP2E1 (cytochrome P450 family 2 subfamily E member 1)
- DEPTOR (DEP domain containing MTOR interacting protein)
- DLX2 (distal-less homeobox 2)
- DMD (dystrophin)
- DPT (dermatopontin)
- EGR1 (early growth response 1)
- ENC1 (ectodermal-neural cortex 1)
- EPCAM (epithelial cell adhesion molecule)
- EPHX1 (epoxide hydrolase 1)
- ERAP1 (endoplasmic reticulum aminopeptidase 1)
- EXPH5 (exophilin 5)
- FABP1 (fatty acid binding protein 1)
- FAXDC2 (fatty acid hydroxylase domain containing 2)
- FLRT2 (fibronectin leucine rich transmembrane protein 2)
- FOS (Fos proto-oncogene, AP-1 transcription factor subunit)
- FZD5 (frizzled class receptor 5)
- GADD45B (growth arrest and DNA damage inducible beta)
- GC (GC vitamin D binding protein)
- GCLC (glutamate-cysteine ligase catalytic subunit)
- GPNMB (glycoprotein nmb)
- GPRASP1 (G protein-coupled receptor associated sorting protein 1)
- HIPK1 (homeodomain interacting protein kinase 1)
- HIVEP1 (HIVEP zinc finger 1)
- HLA-DQA1 (major histocompatibility complex, class II, DQ alpha 1)
- HLA-DQB1 (major histocompatibility complex, class II, DQ beta 1)
- HP (haptoglobin)
- HRG (histidine rich glycoprotein)
- ID3 (inhibitor of DNA binding 3)
- IDH2 (isocitrate dehydrogenase (NADP(+)) 2)
- IDS (iduronate 2-sulfatase)
- IGFBP2 (insulin like growth factor binding protein 2)
- IGFBP3 (insulin like growth factor binding protein 3)
- IGFBP5 (insulin like growth factor binding protein 5)
- IGFBP7 (insulin like growth factor binding protein 7)
- IGLL1 (immunoglobulin lambda like polypeptide 1)
- ITM2A (integral membrane protein 2A)
- JUNB (JunB proto-oncogene, AP-1 transcription factor subunit)
- KLF10 (KLF transcription factor 10)
- KMO (kynurenine 3-monooxygenase)
- KNG1 (kininogen 1)
- KRAS (KRas proto-oncogene, GTPase)
- LBP (lipopolysaccharide binding protein)
- LEF1 (lymphoid enhancer binding factor 1)
- LRRC17 (leucine rich repeat containing 17)
- LTBP1 (latent transforming growth factor beta binding protein 1)
- MAN1A1 (mannosidase alpha class 1A member 1)
- MLLT11 (MLLT11 transcription factor 7 cofactor)
- MMP9 (matrix metallopeptidase 9)
- MN1 (MN1 proto-oncogene, transcriptional regulator)
- NAP1L2 (nucleosome assembly protein 1 like 2)
- NGRN (neugrin, neurite outgrowth associated)
- NR4A2 (nuclear receptor subfamily 4 group A member 2)
- NR4A3 (nuclear receptor subfamily 4 group A member 3)
- NRIP1 (nuclear receptor interacting protein 1)
- OLFM1 (olfactomedin 1)
- PCBP2 (poly(rC) binding protein 2)
- PERP (p53 apoptosis effector related to PMP22)
- PEX11A (peroxisomal biogenesis factor 11 alpha)
- PIK3IP1 (phosphoinositide-3-kinase interacting protein 1)
- PIK3R1 (phosphoinositide-3-kinase regulatory subunit 1)
- PLBD1 (phospholipase B domain containing 1)
- PRKCQ (protein kinase C theta)
- PTCH1 (patched 1)
- PTPRD (protein tyrosine phosphatase receptor type D)
- PTPRO (protein tyrosine phosphatase receptor type O)
- RAB25 (RAB25, member RAS oncogene family)
- RAMP1 (receptor activity modifying protein 1)
- RBP1 (retinol binding protein 1)
- REL (REL proto-oncogene, NF-kB subunit)
- S100A7 (S100 calcium binding protein A7)
- SCG2 (secretogranin II)
- SCG5 (secretogranin V)
- SCGB2A1 (secretoglobin family 2A member 1)
- SCNN1A (sodium channel epithelial 1 subunit alpha)
- SDC2 (syndecan 2)
- SELENBP1 (selenium binding protein 1)
- SELENOP (selenoprotein P)
- SERINC5 (serine incorporator 5)
- SERPINA5 (serpin family A member 5)
- SERPIND1 (serpin family D member 1)
- SERPINF1 (serpin family F member 1)
- SFRP4 (secreted frizzled related protein 4)
- SLC1A4 (solute carrier family 1 member 4)
- SLC7A8 (solute carrier family 7 member 8)
- SNCA (synuclein alpha)
- SNHG32 (small nucleolar RNA host gene 32)
- SORL1 (sortilin related receptor 1)
- SPON1 (spondin 1)
- SST (somatostatin)
- STMN2 (stathmin 2)
- SYBU (syntabulin)
- TMOD1 (tropomodulin 1)
- TPD52 (tumor protein D52)
- TSPAN7 (tetraspanin 7)
- TXNIP (thioredoxin interacting protein)
- UCP2 (uncoupling protein 2)
- USP7 (ubiquitin specific peptidase 7)
- WWP1 (WW domain containing E3 ubiquitin protein ligase 1)
- XIST (X inactive specific transcript)
- YPEL5 (yippee like 5)
- ZMAT3 (zinc finger matrin-type 3)
- ZNF91 (zinc finger protein 91)

Down-regulated or lower (68):
AGTR1, ARHGAP29, CA2, CCNA2, CCND1, CDC45, CEACAM6, CLTC, CRK, DKK1, DNAJB1, DUSP5, EIF3B, FABP7, FLNA, FOSL1, FSCN1, FSTL1, GLOD4, GNE, HMGCS1, HOXC6, HPGD, HSP90AA1, IGFBP4,
IGFBP6, KPNB1, KRT7, LASP1, LDLR, LGALS1, MCAM, MCM5, MET, MKNK2, MMP7, MRPL12, MSN, NFIB, PCM1, PDLIM2, PFKP, PLK1, PMP22, PROM1, PSMB8, PTX3, RBPMS, RPS4Y1, SEPTIN9,
SLC16A3, SORBS3, SOX9, SUB1, SUV39H1, TCN1, TGFBR2, TIMM17B, TIMM9, TM4SF1, TOP2A, TRIP6, TSPAN4, TUBB, TYMS, UBE2S, VCP, ZDHHC6

Set: LJP006 HME1 24H-BMS-345541-10
